CPC009 PC3 24H-daunorubicin hydrochloride-10.0
Homo sapiens, Enrichr library LINCS L1000 Chem Pert

Set type: genes differentially expressed after treatment with a drug or compound
Resource: https://clue.io/

Up-regulated or higher (73):
AGER, APOA1, ARHGAP19, ARHGEF6, ATOSB, ATXN1, BBIP1, BCL6, BEX4, CALU, CCNC, CDK10, CEND1, CHML, CLCNKB, CLOCK, COCH, COX7C, CPA1, CPA2, CYP1A2, CYTH1, DTX2, ECEL1, ERG28,
F3, GNG5, GYG2, HBB, HNRNPA3, HUNK, HUS1, IDH3B, IFNW1, IL17RC, INPP5B, IQCH, ITPKA, KDM4A, LDB3, LMF2, LOX, LRRC41, MAP2K2, MAPRE3, MEIS3P1, MSX1, MT1G, MTMR7, NBR1,
NCR3, NEU2, NOS2, NOX4, NPAS2, NRP1, NRP2, OGT, P2RY2, PATJ, PPFIBP2, PRAMEF11, PRAMEF12, QKI, RASGRP2, SHTN1, SRCAP, TG, TM4SF1, WDR59, WFDC8, XK, ZFAND5

Down-regulated or lower (150):
ABCA5 ABCA6 ABCF1 ABHD2 ADAM10 ADAMTS2 ADAMTS7 ADCY10 AFM AHNAK AKR1C1 ALPK3 ALX3 AMACR AMDHD2 ANXA11 AP3S2 APBB2 APOBR APOC1 AQP1 ARHGAP25 ARHGEF9 ARID4A ARID5B
ARIH2 ARPC2 ARPP19 ASIC2 ATG9A ATP6V1D ATRX ATXN7L1 AURKA BATF BBS4 BHLHE40 BNC2 BNIP3L BRF2 C2 CALM1 CALU CAMK1G CARMIL1 CAT CCL18 CCL19 CCL5 CCN2
CCR9 CD63 CD84 CD86 CDC25B CDC40 CEP83 CHMP6 CMKLR1 CNOT4 COIL COL10A1 COPS7A COQ8B CORO1A CREBL2 CROCC CRY1 CTF1 CTRL CXCR4 CYP27B1 DCAF6 DDX19A DDX3X
DEPDC5 DIRAS3 DKK3 DNAH3 DNAI2 DNAJB4 DNM1 DOC2B DSG2 EED EEF1D EHMT1 EIF4E2 ELAC1 ELF5 EML3 EPHA3 ESRRA FAM149B1 FBXO11 FCHSD2 FGF20 GALNT2 GDPD5 GGA2
GGCX GJB1 GNPDA1 GPR65 GRIN1 GYS1 HDAC6 HEG1 HIKESHI IFNA2 IQGAP1 JADE2 JMJD6 JPT2 KHDC4 KIF14 KLF9 KLHL21 LAMP5 LHX1 LSM5 LYRM1 MAPKAPK2 METRN MTERF3
MYL9 NCK2 NUS1P3 PHGDH PPIL2 PSMD2 RECK RFC2 RHOV RXYLT1 SH3BP5 SLC25A14 SMNDC1 STAT3 STAT5B SYPL1 TBP TCERG1 TFDP1 TIMP2 TMCO1 TSPAN3 UTP25 XYLB YJU2
